GSE182680,GSE182683 10 V 2 DEXAMETHASONE HUMAN
Homo sapiens, Enrichr library RummaGEO DrugPerturbations 2025

Study: GSE182680, GSE182683
Set type: genes differentially expressed after treatment with a drug or compound
Resource: https://rummageo.com/

Up-regulated or higher (446):
HDAC2, SRPK1, EIF2S3, PSMD14, GRID1, TSPAN6, HSPE1, RABL3, UBXN7, PPP2R5C, NLN, NUP155, CRNKL1, UBE2K, BAG2, SUCLA2, CYB5B, DNAJA2, SRPK2, NUSAP1, RAG1, RBBP7, OXSR1, UBR7, NUP205,
RAB10, SMC3, NACA, DDX1, LDLR, PCMT1, HNRNPR, GDI2, RAD21, HACD3, MYB, SNRPA1, CCNA2, DDX47, TOP2A, SELENOT, VAPA, ANP32A, RPS13, SRSF3, KDELR2, GPBP1, DYNC1LI1, MIB1, NETO2,
MORF4L2, NUDT11, YWHAQ, BCCIP, UBP1, MEAF6, H2AZ1, SF3B1, HMGN1, GTF3C6, SNX5, CACYBP, ELOF1, KIF15, PMEPA1, FANCI, MYL12B, IDH3A, PSMD11, CENPA, MCFD2, DHX15, LYST, C5orf15, USP14,
VDAC3, CBX1, ARHGAP19, HSPA5, RRM1, IREB2, OTUD4, GTF2I, PDIA3, ERLIN1, CASP7, KNSTRN, HMGN4, MLLT11, FSTL1, PRELID3B, PSMC2, CALU, TXNRD1, PTCD3, POU3F2, TRAPPC8, HNRNPDL, NDUFV2, HMMR,
ST13, NIPSNAP2, DDX50, ARL6IP1, SINHCAF, UBE2E1, PITPNB, CALM2, KIF23, CLDND1, MTPN, ZNF697, AHCYL1, RAI1, KPNA2, MTREX, RRAD, ITGB1BP1, DDX52, DDX3X, SLC25A13, HNRNPU, LTV1, UBL3, SERBP1,
TOMM70, TMEM14C, UTP18, SOAT1, JADE3, SEM1, PHF10, PRDX3, ESD, SND1, NUP88, GLO1, CD1E, PDCD6IP, PPT1, RPS27A, FUBP1, CCNB2, HMGCR, KBTBD2, ELOVL4, CLASP2, CDCA2, TARDBP, NOL8,
TPX2, MBD4, CLTC, TMEM245, EEF1E1, MAGOHB, ATXN10, NDC80, LRPPRC, RAB11A, SRSF1, RFC3, SEH1L, SDHC, H3-3B, MATR3, RALA, PSMA1, PSMD1, ICE1, KIF4A, FNDC3A, RRM2, DCTN4, OPN3,
TOP1, SSBP2, GBE1, PPP1CC, HINT1, HNRNPUL2, HMGB3, TMED2, RPL22, RORB, RNASE1, KDM5B, AURKA, SEC23A, TTK, BTBD3, UBE2J1, HSP90AA1, ERH, PRDX5, KHDRBS1, CSE1L, HACD2, MORF4L1, HMGCS1,
SCCPDH, NDC1, MAPRE1, ANXA1, HNRNPK, ARMC8, PSMA3, PIGW, BUB1, LBR, RSL1D1, VDAC2, CEBPZ, GALNT12, MTHFD2, KPNA3, VPS26A, AHCTF1, TXLNG, DDX56, VAPB, DNAJA1, WAPL, KCTD9, TAF5,
GNL3, PPA1, SHCBP1, DUT, PPP3R1, EIF4E, PUM2, CCNB1, ATP5F1C, SLC25A21, IFRD1, PSMA4, H2AZ2, GLCCI1, ZNF146, BRIX1, CHMP5, TM9SF2, HSPA4, HMGA2, PRPF38B, RPL36A, PLCB1, SPC25, TCP1,
BCLAF1, ADSS2, RACGAP1, AFF1, RAD23B, RPL21, PSMA5, NREP, UQCRC2, WTAP, LDHA, RPS24, IL7R, POLR2B, ATP6AP2, IPO5, ATP5PO, HNRNPH3, TFRC, UBQLN1, PDHB, KIF11, DLAT, NUP133, UXT,
PSMA6, ATP5PB, DESI2, HSP90B1, GTPBP4, DHX29, CCT4, SIRT1, HAUS1, CCT6A, PUDP, PSME4, MBTD1, COX7C, CYSLTR2, RBX1, CDR2, WDR43, CCT8, XRN2, AFG3L2, PRR11, VPS35, SPAG9, ATAD2,
PAFAH1B1, MCM6, SRSF7, G3BP2, PCMTD2, XRCC6, GOLGA8A, SF3A3, XRCC5, CANX, PKN2, TMX4, CENPF, MEX3C, RMND5A, IFT52, SLC16A1, DPY19L1, HNRNPA2B1, MMUT, PSMA2, GHITM, PPP2R1B, HNRNPD, HSPA14,
BUB1B, OXCT1, SKIC8, CCAR1, PRC1, TOP2B, GFPT1, SNX4, DNAJC15, YME1L1, PSMC6, KIF5B, NAPG, MAT2B, MDH1, MIS18A, CDC23, DHFR, SUPT16H, DTL, PDGFC, PRKAR1A, UBA2, PGK1, BTN3A3,
CCNE2, PRDX1, HSPD1, HP1BP3, IVNS1ABP, PAICS, ETF1, RNF103-CHMP3, IARS2, CIAO2A, PGM2, DAAM1, RPL7, SS18, TMSB15B, SF3B6, DHX9, MSH2, HNRNPH2, NRDC, NCAPG, PPP2CA, CSDE1, LSM14A, PLEKHG1,
ADH5, ARF4, MCMBP, EAPP, RAB33B, VDAC1, CCT2, UBE2G1, TOMM20, UBE2E3, BCHE, CAPZA1, RBBP8, VPS4B, CCT5, TFDP2, RNMT, IGF2BP3, PGRMC1, HMGB2, OSER1, SOD1, COPB1, CNOT8, RCN1,
REPS1, ZSWIM6, CBFB, CKS2, MRPL47, BORA, RBM39, GALNT15, SEPTIN11, TMED10, YWHAG, CPSF3, DLGAP5, NSA2, DYNLL1, CKAP5, GOLM1, HADHB, AP1G1, ARPC3, MRS2, EPRS1, MRPL3, PDE3B, SEC23IP,
PRPS2, RPL31, STMP1, CPSF2, NUCKS1, PABIR2, RCOR1, IFI16, ELAPOR2, ASF1A, CKAP2, ITPRID2, PCNA, COPS3, EIF4G2, LDHD, HMGN2, DNM1L, TMEM87A, SYNCRIP, CTR9

Down-regulated or lower (582):
ABCA9, ABI3BP, ABLIM1, ACOT9, ACSL1, ACTA2, ADAM19, ADAMTS1, ADAMTS10, ADAMTSL3, ADARB2, ADGRA3, ADGRF1, ADGRG1, ADGRG5, AFF2, AFF3, AFG2A, AHI1, AIG1, AKT3, ALDH7A1, ALPK1, ALS2, AMDHD1,
AMPD3, AMPH, ANGPT1, ANGPT2, ANGPTL1, ANKFN1, ANKRD33B, ANKRD36, ANKRD36B, ANKRD36C, ANKRD37, ANKRD44, ANO5, APOBEC3C, APOBEC3D, APOBEC3F, APOBEC3G, APOBEC3H, APOL6, ARAP2, ARHGAP31, ARHGEF3, ARID5B, ARL17B, ARMH1,
ARRB1, ARSG, ASB9, ASTN2, ATF7IP2, ATL3, ATM, ATP10D, ATP8A1, ATP8B1, ATXN1, ATXN2, B3GALT2, BCAT1, BCL2, BHLHE40, BLOC1S6, BLTP1, BMP2K, BPTF, C14orf39, C15orf40, C3orf18, C5, C5AR1,
C5AR2, CACNA1A, CACNB2, CASP10, CASP8, CASTOR1, CC2D2A, CCDC146, CCDC30, CCDC7, CCM2, CCR9, CD226, CD28, CD300A, CD40LG, CD48, CD84, CD96, CD99, CDH23, CDH4, CDON, CDPF1, CEP112,
CFAP251, CFAP54, CFLAR, CISH, CLEC2D, CLIP4, CNOT6, CR2, CREB3L2, CREBRF, CRX, CSF3R, CSKMT, CSPP1, CTHRC1, CTSH, CUBN, CXCR6, CYP4F2, CYP4V2, CYTH1, DCHS1, DDB2, DENND2D, DENND5A,
DGKA, DHRS3, DISP3, DMD, DNAH11, DNAJB7, DNHD1, DOCK11, DOCK7, DPF3, DPP4, DPYD, DRAXIN, DUSP6, DZIP1, ECM2, EEPD1, EGR1, EMP2, EPAS1, EPB41L2, EPS8L1, EPSTI1, ERCC8, ERG,
ERGIC1, ERN1, ERVFRD-1, ERVW-1, ETS2, F2R, F2RL2, FAM110C, FAM149A, FAM186B, FAM228B, FAM241A, FASN, FAXDC2, FBXL2, FBXO32, FBXW8, FCMR, FER, FHIT, FLT1, FOS, FOXL2NB, FRK, FSBP,
FYCO1, FZD6, GAB2, GAB3, GABRA5, GADD45B, GALNT6, GARIN1A, GASK1A, GBP1, GBP4, GDF11, GIMAP1, GIMAP4, GIMAP6, GIMAP7, GIMAP8, GLIPR1, GNG2, GNPTAB, GPR65, GREB1L, GRK7, GSG1, GUCY1A1,
GUCY1B1, GYG2, H1-2, H2AC6, H2BC15, H4C15, HACE1, HAVCR2, HECA, HELB, HELLS, HELZ, HHIP, HID1, HIVEP2, HLA-B, HLA-DQA1, HMBOX1, HVCN1, ICOS, IDO2, IFIH1, IFT172, IFTAP, IGFL4,
IL15, IL16, IL22RA1, INPP4B, INTU, IQCN, IQGAP2, ITGA1, ITGA2, ITGA6, ITGAL, ITGB7, ITK, ITPR1, ITPR2, JAKMIP1, JAKMIP2, JDP2, KANK1, KATNAL2, KCNA3, KCNA6, KCNK1, KCNK12, KCTD19,
KIAA1328, KLHL6, KLRD1, KMT2C, KNTC1, KRABD2, L3MBTL1, LAMB1, LAPTM5, LCP2, LIN28B, LMO2, LONP1, LONRF2, LPCAT2, LRRC37A2, LRRC37A3, LRRC8C, LRRK1, LSP1, LTA, LTB, LY9, MAB21L3, MAFB,
MALL, MAN1A1, MANSC1, MAP2K6, MAPK10, MBD5, MBNL1, MCC, MCF2L2, MDM2, MDM4, MED12L, MED13L, MGAT4C, MIPOL1, MLLT3, MON2, MORC4, MPZ, MS4A4A, MUC4, MYBL1, MYLK3, MYO18B, MYO1B,
NABP1, NAIP, NBEA, NBPF10, NBPF14, NCAPG, NDFIP2, NEB, NEDD4, NEDD9, NEGR1, NEXN, NFATC2, NID2, NKAIN3, NLGN4Y, NLRP14, NME9, NMNAT3, NOPCHAP1, NOTCH2NLC, NPIPB13, NPIPB2, NPIPB5, NPIPB7,
OAS1, OAS2, OMD, ONECUT2, OPHN1, OPTN, OR10H5, OR14J1, OR1A1, OR1I1, OR2AT4, OR2M3, OR4F17, OR4K17, OR5AS1, OR6A2, OR7C1, ORC6, P2RY10, P2RY12, PABPC4L, PAG1, PAWR, PCDH10, PCDHA4,
PCDHB3, PCNX2, PDE7A, PDE9A, PDK2, PDLIM5, PECAM1, PEX5L, PIK3C2B, PIK3R5, PITPNC1, PLAC8, PLAT, PLAUR, PLEKHA5, PLGLB1, PLPP6, PNMA2, POC1B, POLR2J3, POU5F2, PPP2R3A, PRDM8, PREX1, PRKCB,
PRRG4, PRSS21, PRUNE2, PTGER4, PTGIS, PXDN, PYHIN1, RAB11FIP1, RAB32, RAB3IP, RAB44, RASA3, RASGRP1, RASSF9, RBPMS, RCBTB2, RDH10, RELL1, RETREG1, RGPD1, RGPD2, RGPD3, RGPD5, RGS3, RGS6,
RGS7, RHEX, RHOBTB1, RILPL1, RIMBP2, RIPOR2, RNF130, RNF144A, RNF152, RNF213, RNFT2, RNLS, RPAP2, RPS6KA5, RSAD2, S1PR1, SAMSN1, SCGB3A1, SCML1, SCN2A, SCN3A, SCN7A, SCN8A, SCN9A, SCUBE3,
SEC31B, SERINC5, SERPING1, SFT2D2, SGCE, SGK1, SHC4, SHISA2, SHOC1, SHOX, SIGLEC6, SKAP1, SLAMF1, SLAMF6, SLC13A4, SLC18A2, SLC22A25, SLC28A2, SLC2A5, SLC35E3, SLC35F5, SLC38A4, SLC4A8, SLC5A3, SLC60A2,
SLC6A20, SLC7A8, SLFN12L, SLFN13, SMAGP, SMURF2, SNTB1, SNX19, SOCS3, SOCS6, SORL1, SP100, SPDYE16, SPON1, SPRY1, SRGAP2, SRY, ST3GAL1, ST3GAL5, STARD5, STAT4, STAT5A, STAU2, STK17B, STOM,
STON2, SULT1B1, SUPT20HL2, SYCP2, SYNE1, SYNE2, SYNE3, SYT1, TAFA2, TAL1, TAS2R13, TAS2R30, TAS2R4, TAS2R46, TBC1D31, TBC1D32, TBC1D4, TBC1D8B, TBC1D9, TC2N, TCIRG1, TENM1, TERB1, TESPA1, TF,
TFEC, TFPI, THEM4, TIGD1, TLR3, TMEM116, TMEM132D, TMEM154, TMEM156, TMEM212, TMEM217, TMEM26, TMEM45A, TMEM65, TNFSF10, TNFSF8, TNRC6B, TP53INP1, TPST2, TRAF5, TRARG1, TREML2, TRIM22, TRIM5, TRNT1,
TSHR, TSPAN33, TSPYL5, TTC39B, TTR, TUSC3, TVP23C-CDRT4, TXNIP, UBASH3B, UNC80, USF3, USP15, USP20, USP9Y, UTRN, UTS2R, UTY, VAV3, VCAN, VPS13B, VPS13C, VSIG4, VSIR, WDPCP, WIPI1,
WNT2B, WNT8B, WTIP, XRRA1, YPEL3, ZBTB20, ZBTB25, ZBTB8B, ZC2HC1C, ZC3H11D, ZC3H6, ZCCHC14, ZMAT3, ZNF154, ZNF26, ZNF329, ZNF382, ZNF418, ZNF460, ZNF492, ZNF506, ZNF528, ZNF534, ZNF66, ZNF704,
ZNF718, ZNF814, ZNF827, ZNF831, ZNF90, ZNF91, ZSCAN18
